Organism: Homo sapiens
Source: Enrichr library LINCS L1000 Chem Pert
Set type: genes differentially expressed after treatment with a drug or compound
Resource: https://clue.io/

Up-regulated or higher (81):
- HIC2 (HIC ZBTB transcriptional repressor 2)
- ZWINT (ZW10 interacting kinetochore protein)
- CFH (complement factor H)
- LAP3 (leucine aminopeptidase 3)
- INF2 (inverted formin 2)
- IRS4 (insulin receptor substrate 4)
- CACNA1G (calcium voltage-gated channel subunit alpha1 G)
- JPT2 (Jupiter microtubule associated homolog 2)
- UBQLN2 (ubiquilin 2)
- COL11A2 (collagen type XI alpha 2 chain)
- DUT (deoxyuridine triphosphatase)
- ARL6IP4 (ARF like GTPase 6 interacting protein 4)
- ARID5A (AT-rich interaction domain 5A)
- NUDT21 (nudix hydrolase 21)
- AAK1 (AP2 associated kinase 1)
- BBX (BBX high mobility group box domain containing)
- CCDC22 (CCC complex scaffolding subunit CCDC22)
- CDH3 (cadherin 3)
- ALG8 (ALG8 alpha-1,3-glucosyltransferase)
- TBC1D1 (TBC1 domain family member 1)
- NIPSNAP1 (nipsnap homolog 1)
- RFC2 (replication factor C subunit 2)
- CCDC81 (coiled-coil domain containing 81)
- NR0B2 (nuclear receptor subfamily 0 group B member 2)
- SYNGR3 (synaptogyrin 3)
- PTK2B (protein tyrosine kinase 2 beta)
- CARMIL1 (capping protein regulator and myosin 1 linker 1)
- APOO (apolipoprotein O)
- TAF4 (TATA-box binding protein associated factor 4)
- CASP5 (caspase 5)
- CAPN10 (calpain 10)
- CEP72 (centrosomal protein 72)
- RALA (RAS like proto-oncogene A)
- ARID1A (AT-rich interaction domain 1A)
- AKAP13 (A-kinase anchoring protein 13)
- ESR1 (estrogen receptor 1)
- ADCYAP1 (adenylate cyclase activating polypeptide 1)
- PKP3 (plakophilin 3)
- HBB (hemoglobin subunit beta)
- CCL25 (C-C motif chemokine ligand 25)
- UTP14A (UTP14A small subunit processome component)
- CHML (CHM like Rab escort protein)
- LILRB3 (leukocyte immunoglobulin like receptor B3)
- FNBP1 (formin binding protein 1)
- FOXO3 (forkhead box O3)
- IL27RA (interleukin 27 receptor subunit alpha)
- APOE (apolipoprotein E)
- FOXM1 (forkhead box M1)
- CYLD (CYLD lysine 63 deubiquitinase)
- BAHCC1 (BAH domain and coiled-coil containing 1)
- BRD3OS (BRD3 opposite strand)
- MAMLD1 (mastermind like domain containing 1)
- BTG3 (BTG anti-proliferation factor 3)
- CDC14B (cell division cycle 14B)
- GAPDH (glyceraldehyde-3-phosphate dehydrogenase)
- PTPRC (protein tyrosine phosphatase receptor type C)
- PSIP1 (PC4 and SRSF1 interacting protein 1)
- KIF5C (kinesin family member 5C)
- SLC27A3 (solute carrier family 27 member 3)
- SLC19A4P (solute carrier family 19 member 4, pseudogene)
- GZMA (granzyme A)
- ITGB3BP (integrin subunit beta 3 binding protein)
- CROCC (ciliary rootlet coiled-coil, rootletin)
- PHKB (phosphorylase kinase regulatory subunit beta)
- DYNC2LI1 (dynein cytoplasmic 2 light intermediate chain 1)
- GRID2 (glutamate ionotropic receptor delta type subunit 2)
- EDA (ectodysplasin A)
- NEU2 (neuraminidase 2)
- EIF4B (eukaryotic translation initiation factor 4B)
- MARS1 (methionyl-tRNA synthetase 1)
- DNTTIP2 (deoxynucleotidyltransferase terminal interacting protein 2)
- CLDN7 (claudin 7)
- ADCY2 (adenylate cyclase 2)
- CA4 (carbonic anhydrase 4)
- HNF4G (hepatocyte nuclear factor 4 gamma)
- MNAT1 (MNAT1 component of CDK activating kinase)
- ITGB3 (integrin subunit beta 3)
- BTBD3 (BTB domain containing 3)
- CRY2 (cryptochrome circadian regulator 2)
- ZWILCH (zwilch kinetochore protein)
- GTF2H2B (general transcription factor IIH subunit 2B (pseudogene))

Down-regulated or lower (61):
- ATF7IP (activating transcription factor 7 interacting protein)
- ATP9A (ATPase phospholipid transporting 9A)
- NIBAN1 (niban apoptosis regulator 1)
- LINC01565 (long independently transcribed non-coding RNA 1565)
- HLA-DRB6 (major histocompatibility complex, class II, DR beta 6 (pseudogene))
- KIR3DL1 (killer cell immunoglobulin like receptor, three Ig domains and long cytoplasmic tail 1)
- HOXB8 (homeobox B8)
- ASGR1 (asialoglycoprotein receptor 1)
- CACNA1I (calcium voltage-gated channel subunit alpha1 I)
- DAXX (death domain associated protein)
- BLNK (B cell linker)
- ERAP1 (endoplasmic reticulum aminopeptidase 1)
- NALF2 (NALCN channel auxiliary factor 2)
- GMNN (geminin DNA replication inhibitor)
- GPX3 (glutathione peroxidase 3)
- IMPG1 (interphotoreceptor matrix proteoglycan 1)
- EGFR (epidermal growth factor receptor)
- BLOC1S1 (biogenesis of lysosomal organelles complex 1 subunit 1)
- IFT122 (intraflagellar transport 122)
- DHRS2 (dehydrogenase/reductase 2)
- MELK (maternal embryonic leucine zipper kinase)
- DCPS (decapping enzyme, scavenger)
- KCNK7 (potassium two pore domain channel subfamily K member 7)
- WSB1 (WD repeat and SOCS box containing 1)
- GRM8 (glutamate metabotropic receptor 8)
- FLJ11292
- KIAA0509
- OXCT1 (3-oxoacid CoA-transferase 1)
- ZSCAN12 (zinc finger and SCAN domain containing 12)
- XPO7 (exportin 7)
- AVL9 (AVL9 cell migration associated)
- ASF1B (anti-silencing function 1B histone chaperone)
- CCDC33 (coiled-coil domain containing 33)
- FEV (FEV transcription factor, ETS family member)
- ARPC3 (actin related protein 2/3 complex subunit 3)
- HESX1 (HESX homeobox 1)
- TLE1 (TLE family member 1, transcriptional corepressor)
- LYRM1 (LYR motif containing 1)
- IDH1 (isocitrate dehydrogenase (NADP(+)) 1)
- ANAPC5 (anaphase promoting complex subunit 5)
- TRAPPC3 (trafficking protein particle complex subunit 3)
- CCDC40 (coiled-coil domain 40 molecular ruler complex subunit)
- DCP1A (decapping mRNA 1A)
- ATXN7L1 (ataxin 7 like 1)
- INO80B (INO80 complex subunit B)
- RPS6KA1 (ribosomal protein S6 kinase A1)
- LHCGR (luteinizing hormone/choriogonadotropin receptor)
- ASB1 (ankyrin repeat and SOCS box containing 1)
- CNTLN (centlein)
- PRLH (prolactin releasing hormone)
- ABHD2 (abhydrolase domain containing 2, acylglycerol lipase)
- TARBP1 (tRNA guanosine 2 -O-methyltransferase TARBP1)
- ATP5MG (ATP synthase membrane subunit g)
- KCNA2 (potassium voltage-gated channel subfamily A member 2)
- AIMP2 (aminoacyl tRNA synthetase complex interacting multifunctional protein 2)
- CYLD (CYLD lysine 63 deubiquitinase)
- RPN1 (ribophorin I)
- QPCT (glutaminyl-peptide cyclotransferase)
- EDNRB (endothelin receptor type B)
- P2RY13 (purinergic receptor P2Y13)
- ETF1 (eukaryotic translation termination factor 1)

Gene list: CPC006 H1299 6H-bjm-ctd2-9-10.0
